epitiostanol-7342
Homo sapiens, Harmonizome dataset CMAP Signatures of Differentially Expressed Genes for Small Molecules

Set type: small molecule perturbation
Association: gene-small molecule associations by differential expression of gene following small molecule perturbation
Measurement: gene expression by microarray

Increased expression (100):
AKT3, ALS2CL, AP4E1, AREG, ARHGDIG, ARNT, ARTN, BAIAP3, BCL6, CADM3, CD79A, CELSR2, COL11A2, CXCL12, CXCR4, DNAJC8, DRC9, E2F4, EGR3, ELOVL5, EPHA1, EPOR, EVA1B, FAM169A, FAM50B,
FBXW7, FGFR4, FLRT3, FSCN1, FZD7, FZR1, GLP1R, GNA14, GNE, GOLGA2, HERC4, HFE, HPS1, HTR4, INSIG1, IRS2, JADE2, JAK2, JAM3, KDM4B, KYAT1, LACTB2, LHX6, LRIG1, LRRFIP1,
LZTFL1, MAP3K8, MAP3K9, MARS1, MDM2, MYBL1, NFKB2, NHERF2, NME5, NOS1AP, NPY1R, PADI2, PAPOLA, PDAP1, PER3, PGR, PLA2G3, PMAIP1, POLR1HASP, PRODH, PXDC1, RAD52, RBM34, RECQL5, RSU1,
RUNDC3A, RUNX1, SERPINB9, SGK1, SH3BP2, SLC7A11, SMOX, SOX3, SREBF2, SSPN, STK17B, SYBU, TENT5C, TLE4, TLN2, TMPRSS3, TRIB2, TRIM32, TRIP11, UGT2B15, UTP25, ZNF235, ZNF37BP, ZNF516, ZNF821

Decreased expression (100):
- TARP (TCR gamma alternate reading frame protein)
- HOXC13 (homeobox C13)
- ZNF510 (zinc finger protein 510)
- VPS33A (VPS33A core subunit of CORVET and HOPS complexes)
- H2BC4 (H2B clustered histone 4)
- SLC46A3 (solute carrier family 46 member 3)
- CENPT (centromere protein T)
- BACE1 (beta-secretase 1)
- NEK11 (NIMA related kinase 11)
- KLHL25 (kelch like family member 25)
- P2RY6 (pyrimidinergic receptor P2Y6)
- PRKRIP1 (PRKR interacting protein 1)
- DNALI1 (dynein axonemal light intermediate chain 1)
- ST3GAL1 (ST3 beta-galactoside alpha-2,3-sialyltransferase 1)
- MMP15 (matrix metallopeptidase 15)
- GSTT1 (glutathione S-transferase theta 1)
- IRF6 (interferon regulatory factor 6)
- CRBN (cereblon)
- SEMA4D (semaphorin 4D)
- ZNF665 (zinc finger protein 665)
- LINC00339 (long independently transcribed non-coding RNA 339)
- NPIPB15 (nuclear pore complex interacting protein family member B15)
- LMO2 (LIM domain only 2)
- IFI6 (interferon alpha inducible protein 6)
- RNF31 (ring finger protein 31)
- INCENP (inner centromere protein)
- CBX7 (chromobox 7)
- FOXRED2 (FAD dependent oxidoreductase domain containing 2)
- AHDC1 (AT-hook DNA binding motif containing 1)
- SUPT3H (SPT3 homolog, SAGA and STAGA complex component)
- PACS1 (phosphofurin acidic cluster sorting protein 1)
- ABCA5 (ATP binding cassette subfamily A member 5)
- ANKRD26 (ankyrin repeat domain 26)
- RANGRF (RAN guanine nucleotide release factor)
- SYTL2 (synaptotagmin like 2)
- FLT4 (fms related receptor tyrosine kinase 4)
- LSM14B (LSM family member 14B)
- RPS6KA1 (ribosomal protein S6 kinase A1)
- APOD (apolipoprotein D)
- TYK2 (tyrosine kinase 2)
- BMP4 (bone morphogenetic protein 4)
- FANCE (FA complementation group E)
- TTLL1 (TTL family tubulin polyglutamylase complex subunit L1)
- EFNA1 (ephrin A1)
- STX1A (syntaxin 1A)
- TCTN2 (tectonic family member 2)
- HLA-J (major histocompatibility complex, class I, J (pseudogene))
- FAM53B (family with sequence similarity 53 member B)
- CTAGE9 (CTAGE family member 9)
- ENC1 (ectodermal-neural cortex 1)
- MINDY1 (MINDY lysine 48 deubiquitinase 1)
- VAX2 (ventral anterior homeobox 2)
- XYLT2 (xylosyltransferase 2)
- RPRM (reprimo, TP53 dependent G2 arrest mediator homolog)
- ZNF675 (zinc finger protein 675)
- VPS11 (VPS11 core subunit of CORVET and HOPS complexes)
- SLC6A14 (solute carrier family 6 member 14)
- SLC4A8 (solute carrier family 4 member 8)
- LZTR1 (leucine zipper like post translational regulator 1)
- PIK3R2 (phosphoinositide-3-kinase regulatory subunit 2)
- RNF19A (ring finger protein 19A, RBR E3 ubiquitin protein ligase)
- RNASEL (ribonuclease L)
- CLSPN (claspin)
- SLC39A7 (solute carrier family 39 member 7)
- HIVEP3 (HIVEP zinc finger 3)
- ESRP2 (epithelial splicing regulatory protein 2)
- CRYBG1 (crystallin beta-gamma domain containing 1)
- CIRSR (corepressor of RBPJ and splicing regulator)
- TRIM5 (tripartite motif containing 5)
- TAOK1 (TAO kinase 1)
- KREMEN2 (kringle containing transmembrane protein 2)
- METTL25B (methyltransferase like 25B)
- CYP1A1 (cytochrome P450 family 1 subfamily A member 1)
- CAPN15 (calpain 15)
- HOXC10 (homeobox C10)
- KMT5A (lysine methyltransferase 5A)
- PPP1R3C (protein phosphatase 1 regulatory subunit 3C)
- DDX54 (DEAD-box helicase 54)
- CARD8 (caspase recruitment domain family member 8)
- CYP26A1 (cytochrome P450 family 26 subfamily A member 1)
- WDR62 (WD repeat domain 62)
- CLDN9 (claudin 9)
- ALG12 (ALG12 alpha-1,6-mannosyltransferase)
- EPHA2 (EPH receptor A2)
- KCNF1 (potassium voltage-gated channel modifier subfamily F member 1)
- RPUSD2 (RNA pseudouridine synthase domain containing 2)
- AGO1 (argonaute RISC component 1)
- RNF25 (ring finger protein 25)
- F8 (coagulation factor VIII)
- CEP85 (centrosomal protein 85)
- ENO2 (enolase 2)
- UBE2L6 (ubiquitin conjugating enzyme E2 L6)
- KLF7 (KLF transcription factor 7)
- ABHD17B (abhydrolase domain containing 17B, depalmitoylase)
- VEGFC (vascular endothelial growth factor C)
- CAPN5 (calpain 5)
- RPGR (retinitis pigmentosa GTPase regulator)
- SKIL (SKI like proto-oncogene)
- ANKEF1 (ankyrin repeat and EF-hand domain containing 1)
- SEMA4A (semaphorin 4A)
